Gene list: CAMK2D knockdown 96h A375
Species: Homo sapiens
Database: Enrichr library L1000 Kinase and GPCR Perturbations
Set type: genes differentially expressed after knockdown, knockout, mutation or overexpression of the named gene
Resource: https://clue.io/

Up-regulated or higher (300):
AANAT ABL2 ACKR2 ACTL7A ADAM10 ADAM18 ADAM30 ADAMTS20 ADARB2 ADCY9 AFDN AIRIM AMACR AMELX APEX1 ASRGL1 ATP1B4 ATPAF2 B3GALT1 B3GALT5 BAG1 BMP10 BNIP1 C17orf75 C5AR2
C8G C9ORF38 CAMSAP1 CAPN2 CARD9 CAT CCDC144A CCDC22 CCL27 CCT8L2 CDYL CEACAM4 CEP104 CES3 CFAP46 CFH CFHR2 CHAD CHD4 CHRM2 CHRNB4 CKAP4 CLEC4A CNOT2 CNTNAP3B
COL19A1 COL4A3 CREB3L1 CREB5 CREBBP CSNK1E CTAGE1 CTIF CYB5R1 CYLC1 CYP11A1 DBF4B DCAF1 DCAF13 DDX3X DELEC1 DIAPH2-AS1 DIS3 DKK2 DLGAP1 DMC1 DRD3 DTNA DUSP12 DUSP4
EDC3 EFCAB14 EIF4A3 EMX1 EPB41L3 EPCAM EPHB1 ERBB4 ERC1 ETV2 ETV3 EVI2B EZH1 FAM120C FAT1 FCAR FLJ13224 FLJ20712 FNDC3A FOXD3 FOXE3 FZD10 FZD5 G6PC2 GARNL3
GAS8-AS1 GATA4 GNAT2 GNRH1 GPR132 GPR135 GPR161 GPR25 GRID2 GRIK4 H2BC11 H3-3B H3-4 H4C7 HCG4B HCG9 HERC4 HES2 HIC1 HOXA11 HS3ST3B1 HTR7P1 IFI35 IFT140 IFT54
IGF2R IL12B IL15 IL18RAP INHA IQCK IRF4 ISYNA1 IVD KCNC1 KCNJ13 KCTD20 KIAA0087 KLRA1P KNL1 KRT12 KRT31 LARP7 LASP1 LBX1 LCMT2 LCOR LDAH LEPROT LIAS
LILRB2 LINC00652 LINC00837 LIPA LOC100127886 LOC100506571 LOC646934 LRP2BP MAGEB3 MAGI2 MANEA MAP3K11 MECP2 MGAT2 MGAT5 MIP MLNR MMP27 MSH4 MSI1 MTMR8 MTNAP1 MUSK MYF5 MYH3
MYL12B MYL5 NABP1 NDUFAF7 NECTIN3 NF1 NIN NLGN4Y NOL10 NOP14 NOP14-AS1 NOX3 NR5A1 OBP2A OGFOD2 OGT OR2C1 OR3A1 OSGEP PAAF1 PACS2 PAFAH1B2 PAOX PAPOLB PARP6
PASK PCDH11X PCDHGA3 PDCD1LG2 PDE5A PDPK1 PFDN6 PGK2 PIERCE1 PIK3R3 PKD2L2 PLCB1 PMFBP1 PML PPARA PRDM9 PRKCQ PRR7 PTCD2 PUF60 PURA RAB35 RAB3GAP2 RAB40A RAD1
RANBP17 RBMXL2 RBPJL REPS1 RETREG1 RFX1 RNFT1 RPL39 RPL6 RPS6KA2 RS1 RUNX1 SARDH SCGB1D1 SCN7A SFRP1 SGCA SIAH1 SIK2 SIX6 SLC18A3 SLC25A10 SLC34A1 SLC5A12 SLC6A13
SLC8A1 SLC9A7 SMG7-AS1 SMUG1 SNAPC3 SNX29P2 SOX3 SOX4 SPO11 SRP14 SSX5 TAS2R14 TBL1Y TCTN1 TDRD7 TEX13A TGIF1 THRA TIPRL TMEM94 TNXB TRANK1 TREH TRPM8 TSC22D4
TTC39A TTYH1 UBA52 UBE2L3 UBE3B USP34 WIF1 WSCD2 WWOX YIPF3 ZBTB33 ZBTB35 ZFP36 ZFY ZMYM6 ZNF112 ZNF174 ZNF235 ZNF287 ZNF343 ZNF440 ZNF460 ZNF480 ZNF669 ZNF771

Down-regulated or lower (300):
FZR1, SLC16A8, REG1CP, SRRT, PAK1, VAPB, NUP188, KHDRBS1, RND1, KLK13, POU6F1, DOCK3, SCTR, ALG12, ERP44, OSM, ATP5F1E, CRTAM, TUBA4B, SPATA2, MAZ, FAM76A, RNF40, DCLRE1B, ITGA7,
APBA1, DNA2, NUP85, MRPS27, PIGC, NUDT15, PRPF38B, FBXO41, MADD, PIK3C3, HUNK, SULT4A1, LOC729799, ADAM8, HMGXB3, MAPK3, SNRNP40, CHD3, HCG26, RECQL4, STK11, SKP1, TMEM109, GEMIN7, C11orf58,
POLR3F, NKX3-1, KANK3, RPL24, RPS27A, MDFI, SLC6A6, CNDP2, PDX1, LRP10, GNAS, CHAF1B, ABO, DSN1, EMC3, RPL35A, PRUNE1, PPIA, ARSL, PRDM4, AKAP7, DLX6, RNF185, GCGR, IFNA6,
RPA2, MLYCD, RINT1, WRNIP1, KIFC1, MMP17, SMG5, LAG3, ARR3, SERPINA10, MCF2L, SLC35F2, PRSS21, IL1RAPL2, FANCF, ZIC4, PPFIA2, PRDM12, SLC15A1, BLVRA, CD5, LOC100129648, HAUS5, HEYL, KMT2D,
AGFG2, ATAD2, KIF11, BAP1, MAP3K10, TINF2, AAK1, H1-6, ALKBH1, ATG4A, CENPA, ZSCAN32, ABCG4, LMAN1L, MAP3K9, KIR3DX1, CHMP1A, BMPR1B, FOXRED2, CA14, INKA2, FAM174C, CDC25A, STARD8, RHO,
SH2B1, FUZ, ALDOAP2, ATP2B4, SHPK, DGCR11, SFXN3, ALG5, CFAP70, RNF208, EIF2S1, RUSF1, POU3F1, DPY19L1, GLI1, SETMAR, NKX6-1, CFAP410, GABRR2, H4C13, KEL, CADM3, GLB1L, TRH, DIDO1,
ZSCAN26, NUP98, RAMP3, GNAO1, CCDC30, UGGT1, TNFRSF21, XBP1, CTSZ, MAN1C1, CDC37L1, TCN2, ZNF639, UBOX5, PTGDR2, IFNAR2, FANCA, HIVEP3, MCOLN1, ZNF384, NECAB3, ADRB3, ATAD2B, DHRS12, LIMK1,
MXD3, GYS1, USP10, CCDC9, CNPY2, URGCP, RFC2, GPR68, SEPHS1, TM9SF1, PPP2R5B, DNM1, TRGV5, ARHGAP33, PLCB3, CHRNA6, GRWD1, ACTR6, HSPA14, NFATC4, DDX11, PARP1, CST8, F8, STMN1,
IBA57, SLC35A3, DSCC1, LOC100294145, NRF1, EGFL7, NCKIPSD, SNAP25, LINC01558, ZFTRAF1, VPS8, VPS4B, CDH8, FNTA, STOML1, RPL9, FANCC, OR52A1, RPS15A, MCM5, FBXO7, SUN2, TSC22D2, CLCN1, CTDNEP1,
TCTN2, LOC730227, RBM39, ARFGAP2, OR12D2, MKRN3, PHTF2, KIF1C, SRR, ZDHHC14, AAAS, ZBTB48, DRICH1, KCNJ14, COA7, CAMK2G, OR1D2, DMAC2L, SEMA4F, PREX2, FGF17, HSPA8, RPL22, RNF126P1, ARF3,
USP16, TBC1D10B, TUBB4B, SEM1, UCKL1, CCND3, MIIP, PFN1, RAB3IL1, RHEB, ILK, FGF23, ABCC1, MAS1, MAPRE3, KIF3C, AIRE, ETV4, KCNN1, RPL32, HNF1B, HNRNPA1, FRS3, ARRB1, ZAP70,
ZNF783, SLC14A2, EIF2S2, VAMP2, ORC2, KCTD2, KIR2DS1, SMO, APC, TK1, CHRD, TPT1, LZTS3, SLC9A8, TMCO1, DSTNP2, SLCO1B3, GAPVD1, HUS1, DMTN, ASF1B, ZNF410, CDT1, FAM66D, SYK
